# MIR26B OE human GSE12091 sample 2978

Organism: Homo sapiens
Source: Enrichr library Gene Perturbations from GEO
Set type: genes differentially expressed after knockdown, knockout, mutation or overexpression of the named gene
Resource: http://www.ncbi.nlm.nih.gov/geo/

Up-regulated or higher (308):
ABCA6, ABCF1, ABCG2, ACSF2, ADAM29, ADAM9, ADGRE5, ADH1C, AIFM1, ALG3, ALKBH4, AMDHD2, ANAPC1, ANAPC13, ANKRD46, ARFIP2, ARID3B, ARMCX2, ASPN, ASTN2, ATAD2B, AUP1, BABAM1, BAHD1, BATF3,
BCHE, BCL11B, BNC1, BOLA2, C3, CA11, CA9, CACNG3, CAMK4, CAMKMT, CASP7, CAV1, CBLL1, CCDC15, CCDC181, CCDC28A, CCR6, CDH9, CDIPT, CDK18, CEBPZ, CHST4, CHST7, CINP, CLEC5A,
CNTFR, COA4, COASY, COMMD3, COQ9, CPB2, CRADD, CTSD, CXCL13, CXCR4, CYLC2, CYP4F11, CYP4F8, DERA, DGKI, DHX35, DIAPH2-AS1, DNAJA2, DNAJA3, DNAL4, DPYSL3, DSG2, DTNB, DUSP12, EBNA1BP2,
ECT2, EDN2, EIF2B1, EIF4A1, EIF6, EMC3, EMC7, EPPIN, ERI2, F13B, F2RL3, FAM114A2, FAM86B1, FBXL6, FBXO3, FDFT1, FGGY, FGL2, FKBP9, FKTN, FOXF2, FOXM1, FUT8, GAS2, GASK1B,
GCNT2, GDE1, GET3, GNA13, GPATCH2, GPR17, GSDME, GUF1, GUSB, H4C15, HEMK2, HOXC4, HROB, HSD17B11, HTR7, ICE1, ID1, IFNGR2, IFRD1, IFRD2, IGSF3, IGSF6, IL12A, IL13RA2, IMP3,
KCNV2, KIFC3, KRT18, LDB2, LGALSL, LHX6, LIAS, LIF, LOC202181, LONP1, LRRC8E, MAGEB1, MAGEC3, MANSC1, MAP3K12, MARCHF1, MAT2B, MATN3, MB, MBIP, MCC, MCUR1, MMP10, MPI, MREG,
MRM1, MRPL58, MRPS16, MRPS17, MRPS18B, MRPS2, MRPS34, MT1HL1, MTERF1, MTX1, MVD, MXI1, MYEF2, NDUFS7, NELFE, NFKBIE, NKX2-2, NKX2-5, NME5, NOC3L, NOP2, NR2E1, NRDC, NUS1P3, NVL,
OAZ1, ODAM, OFD1, OR2F2, OR2J3, OTC, OXA1L, PAQR6, PCDHA1, PCDHB8, PDE12, PDHX, PDIA5, PDK1, PDK4, PDSS2, PEX5L, PIGA, PLAG1, PLGRKT, PLOD2, PMPCA, PODXL, POLE3, POLR2G,
POP4, PPP2R2A, PRICKLE3, PRPS2, PRR7, PSAT1, PSMC4, PSMC6, PTCD3, PTRH2, PUS7, PYHIN1, QPRT, RAB11FIP1, RAB8A, RAB9BP1, RABL3, RAI14, RASIP1, RASSF9, RBM19, RCBTB1, RELB, REPIN1, RFX7,
RGCC, RGS20, RGS3, RIPK4, RNASE6, RNF125, RNF126P1, RNF2, RORC, RPL6, RRAS2, RRS1, RUVBL1, SACM1L, SCO2, SEC22A, SF3B2, SH2B3, SH3BP1, SIRAL2, SLC30A10, SMNDC1, SNAI1, SNHG17, SNORA21,
SNORA66, SNRPN, SORCS3, SPRY1, STK16, STOML2, STUB1, STX17, SUPT3H, TAF4B, TARP, TASOR2, TBCCD1, TCN1, TFB2M, TFEB, TGFBI, TIMM10, TKFC, TMEM187, TMEM208, TMEM62, TMPRSS11E, TMPRSS6, TNFSF15,
TPD52L2, TPRKB, TRANK1, TRIB1, TRIM22, TRIM6-TRIM34, TRPS1, TTTY15, TUBA1A, UBE2K, UGT2A2, USP20, USP3, VAMP7, VPS33A, WARS1, WDR4, WDR83OS, YIF1A, YOD1, ZBTB25, ZCCHC8, ZFPM2, ZKSCAN3, ZKSCAN7,
ZNF136, ZNF324B, ZNF573, ZNF696, ZNF73P, ZNF81, ZNHIT1, ZSCAN31

Down-regulated or lower (292):
UBE4A, MCOLN3, NDUFB2-AS1, CELA2A, HNRNPH2, ACTN4, LOC101926913, LOC100287387, ALPP, ADAM2, FGFBP1, ENC1, HSF2BP, CSTA, KPTN, RGL1, ZDHHC6, GPR87, SEC61A1, ACOT11, H2AC17, PLXNB1, WDR44, RPP40, WASHC2C,
PLOD3, HGSNAT, HACD1, FDX1, ZNF780B, SEZ6L2, RPL23AP32, SARAF, COL7A1, MFF, H2AC8, DPY19L2P2, KLF13, SYTL2, DRC8, KHDC4, ITPRID2, F8, BCAS2, MYH2, ZNF211, CST1, PLGLB1, ADGRG2, MMP17,
ATP13A2, GAR1, TM7SF3, H3P6, LRP3, MRPS35, CCDC86, HACD2, CASP2, ECI1, TFF1, ASTN1, CRTC3, MYO6, FRAT1, MYH6, ZNF702P, SPTBN2, SBSPON, GLTP, LINC00474, ARGLU1, TIGD6, TRIM5, CRYBA1,
STBD1, UQCRH, PPP1R3C, ISOC1, C3orf52, PCID2, GLCE, PLP1, NCK2, POU5F1B, NEO1, FZD4, CORIN, MPP2, CDKN1A, MCM7, NES, CALM2, RNF170, BET1L, IRS1, SMTN, GYG1, PMEPA1, LINC00963,
PIWIL1, ZCWPW2, PNP, BCL7C, RBBP8, GNAQ, SNIP1, THSD1P1, NDUFB3, TXNDC9, MAFB, LINC00342, PEF1, ATP5F1E, DFFB, PRRG4, RCAN2, ACKR3, ZWILCH, HSPA2, MTPAP, CCN5, PLAT, NUP54, TRAPPC4,
PML, MEA1, PAQR3, DAAM1, NPC2, ATP8B3, MTMR12, CUL4A, MAD1L1, B2M, MYL5, POLR3E, KCNK3, MRPL23, FAU, PNRC2, GPR153, ACTL6A, HMGB3, CCND3, GALNT12, KIF20A, ZNF625, SLC31A2, SUMO4,
HABP4, CAMK2N1, YBX1, SLPI, NIP7, MOSPD1, ENOPH1, MCM9, CA10, YY2, MANEA, SERPINE2, CNKSR2, NPL, LAMA1, GLP2R, ZBED8, BRIP1, CBX7, LLGL2, SLC38A12, NPTX1, LIPA, GOLGA8G, LOC100131510,
FAM186A, C5orf15, NAA15, RASGRP1, IGFBP7, CRELD2, FBXO7, PTENP1, SNAI2, HSPA1A, SLC25A24, HERC6, ABCA3, SLC33A1, UCN, ZNF222, SLC1A5, SLITRK3, NAGA, PPM1G, METAP1, SCGB2A1, SELENOT, PDGFC, GEMIN7,
NECTIN3, IGHV5-78, ARID5B, MAP3K7CL, MYLIP, CHRNA9, MAN2B2, PIEZO1, GINS2, CCL23, MACROD1, LOC100507284, PPAN, ENDOD1, GLB1, FOXA1, CSF2RB, ST3GAL1, PIAS3, GCLM, CDO1, FUCA1, CRYAB, ANKS1B, SAGE1,
SH3GLB2, SSX2, PRSS21, HSPA14, RBL1, PRKX, SETBP1, PLSCR4, SEC24D, SLC36A1, IMPA1, AUH, BDH1, TTPA, PIGN, SYCP2, RHBG, F8A1, PDGFRB, ARCN1, PPP6C, UBQLN4, C4BPA, PRKAG1, SYNGR3,
MARCKSL1, TRIM37, ISG15, NEDD4L, ULBP2, FZD6, ZNF248, LINC01260, EOGT, BCL7A, TIMCC, LRRK1, ITPR1, ZNF510, DEPDC5, ANKRD36B, SPAG4, MAST3, POP5, CTC1, ACOT9, SERF1A, XYLT2, ECM1, LAMB2,
DNAJC22, RNF4, DPF1, ANGPT2, P4HA2, LXN, TULP4, ZDHHC13, MRTO4, ABCC10, MEOX1, SYPL1, KIAA0513, GDF15, OBP2A, PPP2R5E, IQSEC1

Study: GSE12091
